Gene list: OGFR
Organism: Homo sapiens
Source: Harmonizome dataset CM4AI KOLF21J CRISPRi Gene Perturbation Atlas
Set type: gene perturbation
Association: gene-gene perturbation associations by differential expression of gene A following perturbation of gene B
Measurement: gene expression by RNA-seq
opioid growth factor receptor. The protein encoded by this gene is a receptor for opioid growth factor (OGF), also known as [Met(5)]-enkephalin. OGF is a negative regulator of cell proliferation and tissue organization in a variety of processes. The encoded unbound receptor for OGF has been localized to the outer nuclear envelope, where it binds OGF and is translocated into the nucleus. The coding sequence of this gene contains a polymorphic region of 60 nt tandem imperfect repeat units. Several transcripts containing between zero and eight repeat units have been reported. [provided by RefSeq, Jul 2008] (NCBI Entrez Gene Database, 11054)

Increased expression (271):
CRYBB3, TRPC7, TMPRSS5, LAMP5, LTB, GABRA1, NPAS4, NUTM2A, SIGLEC7, CASS4, OR2A12, EBF4, SLC5A2, ITGBL1, HSD17B8, OR2A42, PTPRQ, AIPL1, ACY3, RIBC1, LOC124906892, SPATA31H1, GPR146, TEX54, CIMAP2,
SSTR1, FAM81B, BTBD19, C8orf48, CCL5, GJB1, DHRS9, UNC13C, TM4SF5, AKAP14, MEIG1, ROBO4, IGFL4, CD19, CELF6, CYP2E1, BTBD16, PGAM4, NRSN1, NR2F2, LMO1, FOLR2, MAST3, YY2, KIF2B,
FIBCD1, NAA11, MPO, LGALS2, CPLX4, SUMF1, SP6, C2orf78, DLX4, CPB2, SLC30A4, MOGAT3, GPR22, SLC23A3, C11orf87, BSX, DNAH2, GLRA3, NR4A3, KCNE1, SPACA5, CAPN14, H2BC1, GBP2, CXCL13,
SPRR2A, SLC2A2, MUSTN1, IQCF1, IFIT1B, UGT2B4, ZNF705D, HTR3E, MS4A5, PNMA8B, STYXL2, FAM90A24, FAM90A12, SPMAP2L, SPMIP11, CIROZ, TBC1D3I, MAP3K4-AS1, PRRT1B, H4C14, CFAP206, CCDC198, MYOCOS, ASIC3, ASIC4,
PABPC1L2A, AXDND1, ITK, CLDN2, CCDC17, TMIE, TLE6, PRB4, ACTL8, ZNF98, CFHR5, TMPRSS11A, ENPP3, MSX1, OR2AT4, IL1R1, PLD4, RBM44, MTMR11, C7orf57, OR10K1, CDKN2A, CCR4, PRR18, C1QTNF9,
SLC9A3, HSPB6, SLC6A3, CD34, CNTF, DRD1, C2CD4D, VWA3B, KCNN4, IL1B, CHI3L1, DHH, KISS1, CYP26B1, ZCCHC12, KLK15, UNCX, ENTPD8, ODF1, SWAP70, OR56A3, CST1, ZDHHC11B, SPANXC, CXCR4,
ANKRD63, NOX3, KLHL41, SPO11, SH2D4B, CPA2, DCDC2B, ILDR1, TMEM31, CTSS, SLC6A20, EFCAB12, POU4F3, HLA-G, SERPINB5, KCNA5, KCNA7, DKK1, CLEC18A, NPY2R, DLX3, NTN1, PRPH, FSHR, SERPINI2,
PTPN22, KCNV1, ANKRD61, ITGB3, SLC17A8, TPPP3, DMRT1, B4GALNT2, B4GALNT1, SLC36A2, DNAH6, HSPB9, NRGN, GRAPL, CD8A, ABCA13, PLGLB2, TRPM8, ASCL5, NUTM2F, GRIP1, AOC3, GPRC5A, ADGRF5, KIF19,
OR56B4, MSLN, CLCNKA, TMPRSS15, SLA2, KCNK4, GLYATL3, PPP1R3C, GREM1, IFNE, TEX35, IL17REL, PRH2, RAI1, DBH, GP1BB, ATP5ME, EGFL7, SERINC2, TCF4, AGAP1, PDE5A, FGFR3, ZNF283, VPS37D,
CEL, ZGLP1, TMEM169, C9orf153, MEST, GPR158, RCL1, TCEAL7, CTNNBIP1, MME, SLCO6A1, U2AF2, SORCS3, APOBEC2, NLGN3, CD63, NKTR, CCDC141, PUDP, NDUFAF6, KEL, CHKB, NRL, SRCAP, MAN1B1,
ST3GAL5, NMRK2, CALCRL, PARP9, CAMKK1, TNFRSF10B, CIDEB, KIT, HAPLN4, OPA3, DLG3, FBXO46, INPP5E, FERRY3, UNC119, PLS1, GPD1L, MOB1B, RUFY2, CELSR3, GCLC

Decreased expression (141):
- LAG3 (lymphocyte activating 3)
- FAM167B (family with sequence similarity 167 member B)
- KLHL14 (kelch like family member 14)
- MICAL2 (microtubule associated monooxygenase, calponin and LIM domain containing 2)
- PDE11A (phosphodiesterase 11A)
- C16orf54 (chromosome 16 open reading frame 54)
- DISP2 (dispatched RND transporter family member 2)
- DCLRE1A (DNA cross-link repair 1A)
- B3GNT4 (UDP-GlcNAc:betaGal beta-1,3-N-acetylglucosaminyltransferase 4)
- LGR5 (leucine rich repeat containing G protein-coupled receptor 5)
- TBC1D22B (TBC1 domain family member 22B)
- PTGER4 (prostaglandin E receptor 4)
- SULT1A2 (sulfotransferase family 1A member 2)
- PHYHIPL (phytanoyl-CoA 2-hydroxylase interacting protein like)
- KCNE3 (potassium voltage-gated channel subfamily E regulatory subunit 3)
- CYP26A1 (cytochrome P450 family 26 subfamily A member 1)
- DENND6B (DENN domain containing 6B)
- ASGR2 (asialoglycoprotein receptor 2)
- CHRNB3 (cholinergic receptor nicotinic beta 3 subunit)
- ITIH6 (inter-alpha-trypsin inhibitor heavy chain family member 6)
- RBPMS2 (RNA binding protein, mRNA processing factor 2)
- UPP2 (uridine phosphorylase 2)
- NPB (neuropeptide B)
- CASP8 (caspase 8)
- DEGS2 (delta 4-desaturase, sphingolipid 2)
- CCK (cholecystokinin)
- DENND3 (DENN domain containing 3)
- DOK3 (docking protein 3)
- CYP2C8 (cytochrome P450 family 2 subfamily C member 8)
- AHNAK2 (AHNAK nucleoprotein 2)
- OPRM1 (opioid receptor mu 1)
- TWNK (twinkle mtDNA helicase)
- MINAR2 (membrane integral NOTCH2 associated receptor 2)
- ZNF571 (zinc finger protein 571)
- LDB3 (LIM domain binding 3)
- ATXN7L2 (ataxin 7 like 2)
- TSG101 (tumor susceptibility 101)
- CXXC4 (CXXC finger protein 4)
- TMEM176B (transmembrane protein 176B)
- FGF23 (fibroblast growth factor 23)
- CD5 (CD5 molecule)
- NDUFS6 (NADH:ubiquinone oxidoreductase subunit S6)
- SLC25A15 (solute carrier family 25 member 15)
- PNMA8C (PNMA family member 8C)
- FRMPD1 (FERM and PDZ domain containing 1)
- TUBA8 (tubulin alpha 8)
- ALAS2 (5'-aminolevulinate synthase 2)
- RRH (retinal pigment epithelium-derived rhodopsin homolog)
- EBF2 (EBF transcription factor 2)
- ABCG8 (ATP binding cassette subfamily G member 8)
- LRRC24 (leucine rich repeat containing 24)
- IL40 (interleukin 40)
- MDGA1 (MAM domain containing glycosylphosphatidylinositol anchor 1)
- ZNF704 (zinc finger protein 704)
- SERPINB4 (serpin family B member 4)
- SPEF1 (sperm flagellar and cilia associated 1)
- PPHLN1 (periphilin 1)
- ZNF843 (zinc finger protein 843)
- AP3M1 (adaptor related protein complex 3 subunit mu 1)
- CHST5 (carbohydrate sulfotransferase 5)
- INTS5 (integrator complex subunit 5)
- CDH12 (cadherin 12)
- CFAP410 (cilia and flagella associated protein 410)
- TCTN2 (tectonic family member 2)
- HM13 (histocompatibility minor 13)
- SYK (spleen associated tyrosine kinase)
- ETS1 (ETS proto-oncogene 1, transcription factor)
- HMGN5 (high mobility group nucleosome binding domain 5)
- PRR14L (proline rich 14 like)
- PLPP1 (phospholipid phosphatase 1)
- TCEAL8 (transcription elongation factor A like 8)
- NT5C (5', 3'-nucleotidase, cytosolic)
- CTSL (cathepsin L)
- ERICH1 (glutamate rich 1)
- KLRD1 (killer cell lectin like receptor D1)
- ZNF584 (zinc finger protein 584)
- ZNF699 (zinc finger protein 699)
- IDNK (IDNK gluconokinase)
- NPIPB2 (nuclear pore complex interacting protein family member B2)
- MCM10 (minichromosome maintenance 10 replication initiation factor)
- SLC10A1 (solute carrier family 10 member 1)
- CFAP90 (cilia and flagella associated protein 90)
- GARS1 (glycyl-tRNA synthetase 1)
- CALCOCO1 (calcium binding and coiled-coil domain 1)
- PIGG (phosphatidylinositol glycan anchor biosynthesis class G (EMM blood group))
- NAA15 (N-alpha-acetyltransferase 15, NatA auxiliary subunit)
- IFFO2 (intermediate filament family orphan 2)
- ERH (ERH mRNA splicing and mitosis factor)
- GM2A (ganglioside GM2 activator)
- COL26A1 (collagen type XXVI alpha 1 chain)
- GTF2H2C (GTF2H2 family member C)
- PDE1A (phosphodiesterase 1A)
- FBXW12 (F-box and WD repeat domain containing 12)
- TMTC4 (transmembrane O-mannosyltransferase targeting cadherins 4)
- TGIF1 (TGFB induced factor homeobox 1)
- BNIP3L (BCL2 interacting protein 3 like)
- MTNR1A (melatonin receptor 1A)
- ZNF598 (zinc finger protein 598, E3 ubiquitin ligase)
- SPMIP5 (sperm microtubule inner protein 5)
- COX7A2 (cytochrome c oxidase subunit 7A2)
- ALG13 (ALG13 UDP-N-acetylglucosaminyltransferase subunit)
- LAMTOR1 (late endosomal/lysosomal adaptor, MAPK and MTOR activator 1)
- NBDY (negative regulator of P-body association)
- FARP2 (FERM, ARH/RhoGEF and pleckstrin domain protein 2)
- ARL11 (ARF like GTPase 11)
- NETO2 (neuropilin and tolloid like 2)
- MACROD1 (mono-ADP ribosylhydrolase 1)
- TSC2 (TSC complex subunit 2)
- DOK6 (docking protein 6)
- BICRAL (BICRA like chromatin remodeling complex associated protein)
- RAD9A (RAD9 checkpoint clamp component A)
- ASXL1 (ASXL transcriptional regulator 1)
- ACTR8 (actin related protein 8)
- RIOK3 (RIO kinase 3)
- RLF (RLF zinc finger)
- MRPL50 (mitochondrial ribosomal protein L50)
- AURKAIP1 (aurora kinase A interacting protein 1)
- ATP5MC3 (ATP synthase membrane subunit c locus 3)
- NUDT14 (nudix hydrolase 14)
- SRP19 (signal recognition particle 19)
- NRIP2 (nuclear receptor interacting protein 2)
- MEI4 (meiotic double-stranded break formation protein 4)
- ATP5MJ (ATP synthase membrane subunit j)
- NRBP1 (nuclear receptor binding protein 1)
- DGAT1 (diacylglycerol O-acyltransferase 1)
- ATP5MC2 (ATP synthase membrane subunit c locus 2)
- KIF1C (kinesin family member 1C)
- SAYSD1 (SAYSVFN motif domain containing 1)
- CGGBP1 (CGG triplet repeat binding protein 1)
- E4F1 (E4F transcription factor 1)
- CWF19L2 (CWF19 like cell cycle control factor 2)
- FAM171B (family with sequence similarity 171 member B)
- SPTBN4 (spectrin beta, non-erythrocytic 4)
- RASSF3 (Ras association domain family member 3)
- ARMC8 (armadillo repeat containing 8)
- PSMA6 (proteasome 20S subunit alpha 6)
- GRHL1 (grainyhead like transcription factor 1)
- TMEM120B (transmembrane protein 120B)
- OGFR (opioid growth factor receptor)
- CHCHD6 (coiled-coil-helix-coiled-coil-helix domain containing 6)
- ARAP1 (ArfGAP with RhoGAP domain, ankyrin repeat and PH domain 1)
